Gene set: CPC019 VCAP 6H-BRD-K53638321-10.0
Species: Homo sapiens
Database: Enrichr library LINCS L1000 Chem Pert
Set type: genes differentially expressed after treatment with a drug or compound
Resource: https://clue.io/

Up-regulated or higher (24):
- ADGRB1 (adhesion G protein-coupled receptor B1)
- ALDOB (aldolase, fructose-bisphosphate B)
- AMZ2 (archaelysin family metallopeptidase 2)
- BAHD1 (bromo adjacent homology domain containing 1)
- C5 (complement C5)
- CCHCR1 (coiled-coil alpha-helical rod protein 1)
- CDC14A (cell division cycle 14A)
- CNOT8 (CCR4-NOT transcription complex subunit 8)
- DNAJC6 (DnaJ heat shock protein family (Hsp40) member C6)
- DSG2 (desmoglein 2)
- DSP (desmoplakin)
- ELK4 (ETS transcription factor ELK4)
- ETF1 (eukaryotic translation termination factor 1)
- FOXG1 (forkhead box G1)
- IGFBP1 (insulin like growth factor binding protein 1)
- MNAT1 (MNAT1 component of CDK activating kinase)
- NAXD (NAD(P)HX dehydratase)
- NOTCH1 (notch receptor 1)
- PLXNA1 (plexin A1)
- RAD51C (RAD51 paralog C)
- RETREG2 (reticulophagy regulator family member 2)
- RPL18 (ribosomal protein L18)
- SIKE1 (suppressor of IKBKE 1)
- SSTR3 (somatostatin receptor 3)

Down-regulated or lower (19):
ITGB1BP1 PRR5 INPP5D HAVCR1 DTNA H2BC8 ARID4B GJA5 COMMD8 CACNB2 PRAMEF11 ANK1 ARMC9 GJB3 KCNA10 AKAP13 CXCR5 IGF1R KCNA2
